CRCGN016_MCF10A.WT.HP_24H:P12
Homo sapiens, Harmonizome dataset Carcinogenome Chemical Perturbation Carcinogenicity Signatures

leucomalachite green 10.98 um perturbation at 24 h in MCF10A.WT.HP (Carcinogenome)

Set type: small molecule perturbation
Association: gene-small molecule perturbation associations by differential expression of gene following small molecule perturbation
Measurement: gene expression by L1000 assay

Increased expression (16):
- HBA1 (hemoglobin subunit alpha 1)
- PPARG (peroxisome proliferator activated receptor gamma)
- KCTD5 (potassium channel tetramerization domain containing 5)
- SLC37A4 (solute carrier family 37 member 4)
- IGF2BP2 (insulin like growth factor 2 mRNA binding protein 2)
- MTHFD2 (methylenetetrahydrofolate dehydrogenase (NADP+ dependent) 2, methenyltetrahydrofolate cyclohydrolase)
- PHGDH (phosphoglycerate dehydrogenase)
- PIK3C2B (phosphatidylinositol-4-phosphate 3-kinase catalytic subunit type 2 beta)
- OLFML2B (olfactomedin like 2B)
- ZBTB35 (zinc finger and BTB domain containing 35)
- PCK2 (phosphoenolpyruvate carboxykinase 2, mitochondrial)
- GNA15 (G protein subunit alpha 15)
- ACAA1 (acetyl-CoA acyltransferase 1)
- KDM5A (lysine demethylase 5A)
- WAPL (WAPL cohesin release factor)
- PROS1 (protein S)

Decreased expression (29):
- COG7 (component of oligomeric golgi complex 7)
- CCNB1 (cyclin B1)
- HSPA8 (heat shock protein family A (Hsp70) member 8)
- BASP1 (brain abundant membrane attached signal protein 1)
- IARS2 (isoleucyl-tRNA synthetase 2, mitochondrial)
- ALDOC (aldolase, fructose-bisphosphate C)
- TCEA2 (transcription elongation factor A2)
- SGK1 (serum/glucocorticoid regulated kinase 1)
- KIF14 (kinesin family member 14)
- ARID4B (AT-rich interaction domain 4B)
- ABCF1 (ATP binding cassette subfamily F member 1)
- NUP85 (nucleoporin 85)
- KRT81 (keratin 81)
- HSD17B11 (hydroxysteroid 17-beta dehydrogenase 11)
- NFIL3 (nuclear factor, interleukin 3 regulated)
- ACOT9 (acyl-CoA thioesterase 9)
- MRPS7 (mitochondrial ribosomal protein S7)
- TARBP1 (tRNA guanosine 2 -O-methyltransferase TARBP1)
- CDH15 (cadherin 15)
- CDK3 (cyclin dependent kinase 3)
- GADD45B (growth arrest and DNA damage inducible beta)
- PVALB (parvalbumin)
- HMG20B (high mobility group 20B)
- TCTA (T cell leukemia translocation altered)
- ESYT1 (extended synaptotagmin 1)
- SREK1 (splicing regulatory glutamic acid and lysine rich protein 1)
- SLC38A12 (solute carrier family 38 member 12)
- KRT14 (keratin 14)
- CARD9 (caspase recruitment domain family member 9)
